# MRPL17

Organism: Homo sapiens
Source: CM4AI KOLF21J CRISPRi Gene Perturbation Atlas, Harmonizome

Up-regulated genes (282):
ABCG5, ABRA, ACCSL, ADAD2, ADAM2, ADAM29, ADGRG1, AJM1, AMBP, ANP32B, APOE, APOL1, ARSH, ASAH2, ASB13, ATF3, ATOH1, ATP13A5, ATP1B3, AXDND1, B3GALNT2, BTNL9, C1QTNF9B, C9, CALHM1,
CAMK2A, CATSPER3, CBY2, CCDC126, CCDC169, CCDC184, CCDC83, CCDC9B, CD48, CD5, CD79A, CD93, CDHR5, CDK17, CEBPE, CEP295NL, CFAP47, CFAP73, CHRD, CHRM3, CIMIP7, CLCN6, CLIC5, CLRN1, CNNM2,
CNTNAP4, CPSF7, CRYZ, CTDP1, CUZD1, CYP2A13, DEFB109B, DENND5B, DHRS9, DLK2, DLX3, DNLZ, DNTTIP1, DUSP8, DZANK1, EAPP, ENAM, ENPP6, ENTPD2, EPO, ERVW-1, ESYT2, FADS6, FAM181B, FAM209A,
FAM50A, FAM90A1, FBN1, FGF9, FIBIN, FIGLA, FILIP1L, FIMP1, FMOD, FNDC8, FOXC1, FPR1, FRMD7, FSHR, GABRA6, GAS2L2, GBP3, GBP4, GDF9, GGTA1, GLI2, GLOD5, GNGT2, GPR149, GPR155,
GPR20, GPR52, GPR83, GSG1, GSTCD, H4C8, HCN1, HDHD5, HHATL, HLA-DQA2, HLX, HTR4, IFI27, IL16, IL17D, IL22RA1, IRF5, ITGB3, KCNA6, KCNJ12, KCNK3, KCNS1, KCNU1, KIAA1614, KLHL33,
KLK12, KLK4, KRTAP5-2, LARS2, LBX2, LGALS4, LIPJ, LOC112694756, LOC124906010, LSMEM1, MASP2, MC1R, MEIS2, MFAP5, MKNK1, MLN, MLPH, MMP12, MRPS24, MRPS30, MSI2, MUC7, NEURL3, NHERF4, NPAP1,
NUCLEOLIN, OAZ3, OOSP1, OR10A3, OR2A1, OR2B6, OR6B1, OVOL3, PACRG, PADI1, PAFAH1B1, PAPPA2, PAWR, PAX9, PCDHA8, PCSK1, PDE6C, PDLIM4, PERM1, PFDN4, PFKP, PGA3, PGAM4, PHF14, PHF24,
PHGR1, PIGZ, PKD2L1, PLA2G4E, PLA2G5, PLAAT3, PLCXD3, PLET1, POLR3B, POU2AF1, PPP6R2, PRG4, PRH2, PRR15L, PRR23A, PSMD5, PTGFR, PTPN20, PUM3, RAPSN, RCL1, RFPL3, RFX6, RLBP1, ROPN1L,
RORC, RPA4, RPGRIP1, RPL11, RPL12, RPL18, RPL32, RPL8, RPL9, RPLP0, RPP25, RPS5, RPS7, RTP4, S100A14, SARS1, SCGB3A1, SDR9C7, SEPTIN12, SERPINB7, SGCA, SHCBP1L, SHD, SHISA3, SIM1,
SLC22A24, SLC25A27, SLC26A9, SLC36A2, SLC6A4, SLC7A13, SMAD3, SMIM26, SNTN, SNX6, SP100, SPANXD, SPINK6, SPOUT1, SRP9, SRPK3, SSTR1, ST18, STBD1, SV2C, SYN3, TAS1R2, TBC1D17, TCTA, TDP1,
TECRL, TERB1, TET1, TEX12, TIE1, TIMM10, TKTL1, TLR5, TMCC2, TMED10, TMEM184A, TMIE, TPPP3, TRAM1L1, TRAP1, TRMT10B, TRUB1, TSPAN1, UBTFL1, UMPS, VSIG10L2, VWF, WEE2, WNT8A, YPEL5,
ZCCHC12, ZMYND12, ZNF177, ZNF2, ZNF467, ZNF593OS, ZNF703
